# Trametinib_NCI-H23

Organism: Homo sapiens
Source: Harmonizome dataset Tahoe Therapeutics Tahoe 100M Perturbation Atlas
Set type: drug perturbation
Association: gene-drug perturbation associations by differential expression of gene following drug perturbation
Measurement: gene expression by RNA-seq

Trametinib perturbation in NCI-H23 cell line (Tahoe Therapeutics)

Increased expression (100):
PDE10A, UBC, EEF2, PDE4D, RAD51B, IGF1R, AHNAK, TXNRD1, IFI6, STAT3, RNF213, BASP1, RPS27A, BMP5, MBNL2, ENO1, TMSB10, ITPR2, RPS3, PCLO, PTPRN2, ATP1B3, PARP14, CSDE1, GPRC5A,
WWOX, CEP250, RPS4X, SNAP25, EIF2AK2, RPL23, CAVIN1, NPM1, HSP90AB1, LMNA, COL5A2, ADAR, DSCAM, PLEC, ROBO1, RPL3, MYL6, ADA, ERC1, NCOA7, HNRNPH1, SAMD4A, PRELID2, ANKRD36, ANKS1B,
OGA, IMMP2L, B2M, REL, MED13L, TFAP2A, YWHAE, DST, ANKRD36C, FLNA, NFE2L2, ZBTB10, BLTP2, NAP1L1, SSH2, UTRN, AEBP2, NR4A3, HSPB1, GNAS, SEMA4B, UBAP2L, HELB, ZBTB20, PDE4B,
NACA, IFIH1, TENM3, MAP7, ATRX, EIF4B, THRAP3, CEP70, WWC1, TMTC2, SNRNP200, MYOF, MYH9, MACROD2, CXADR, SYT1, TANC2, ADARB2, PCBP2, CUL4A, VCP, OS9, SMAD3, HLA-B, ANKRD36B

Decreased expression (100):
AKAP12, GAPDH, EGR1, ERRFI1, THSD4, KPNA4, TFPI2, MCL1, YBX3, RAB7A, RTN4, ZCCHC7, ITGB1, PTPN12, SLC4A7, PFN1, SPRED2, ACTR2, POTEF, PHLDA1, ARPC2, KRT18, NF1, JMJD1C, STC1,
CCNL1, NUFIP2, RICTOR, KDM2A, WNK1, CAPZA1, MTHFD1L, KTN1, EXT1, HSP90B1, SRPK1, ITGA2, ASH1L, BIRC6, ASAP1, AFF3, ERO1A, HMGA1, ZFAND3, NABP1, MMP12, MCTP1, KCNMA1, RPS2, NIPBL,
PHIP, SRGAP1, FMNL2, MORF4L2, CDK17, UBE2D3, STK4, FBXO11, SMURF2, HSPD1, SETX, HSP90AA1, SMC4, NFAT5, ACTN1, SLC2A3, E2F3, GOLGA4, PTK2, MARCHF4, CTTNBP2NL, YWHAZ, MYL12B, PPM1L, CDCP1,
COPA, MACF1, HMGA2, CLTC, RPS6, MDGA2, USP34, ANXA5, P4HB, TUBA1B, IGF2BP3, LRRFIP1, SEPTIN7, BZW1, SMARCC1, PITPNC1, VMP1, RASA2, UBA6, SBNO1, PRKRIP1, KIF5B, ATXN2, BRD2, NUP58
